# CA-56-VE74_1uM

Organism: Homo sapiens
Source: Harmonizome dataset NIBR DRUG-seq U2OS MoA Box Gene Expression Profiles
Set type: drug perturbation
Association: gene-drug perturbation associations by differential expression of gene following drug perturbation
Measurement: gene expression by RNA-seq

Dose=1uM, Ciprofloxacin (Novartis, 2764)

Increased expression (5):
LGALS3BP, DNAJA1, TMEM119, UBA1, TIMP1

Decreased expression (11):
NUDT19 IRF1 RAB11FIP3 C17orf58 MAPRE3 CENPN ORC4 PDCD10 SSBP1 IWS1 TMX4

Link: https://pubchem.ncbi.nlm.nih.gov/compound/2764
